# Mitochondrion-specific Gene Module M4 From Human Brain PMID20616000

Organism: Homo sapiens
Source: Enrichr library HDSigDB Human 2021
Set type: gene signatures collected for Huntington's disease research
Resource: https://www.hdinhd.org/

Genes (71):
ERP29, ATP5MJ, COX8A, NDUFB3, PSMC3, SF3B5, POR, BCAP31, EXOC3, COX7C, RANGRF, NDUFC1, TRPC4AP, ELOB, PSMB4, NDUFS6, MAD1L1, NDUFA13, COX5B, TFPT, VPS28, COX17, ATP5MGL, FKBP2, DDT,
NDUFA8, TIMM10, NDUFA1, LCMT1, NDUFB2, PQBP1, COX7B, MRPS11, UBL5, GADD45GIP1, NAA11, PSMB7, DHPS, ATP5MF, SLIRP, ATP5MG, NDUFB7, HAX1, RABAC1, TMEM208, TXNL4A, NDUFB1, COPS6, DDTL, EMC9,
LAMTOR2, DRAP1, NDUFA2, NHP2, COX6B1, HAGH, LSM7, PPP1R7, SNRPD2, VARS1, MRPL34, COA3, MRPS34, NDUFA7, PEF1, UQCRQ, GPS1, MRPS12, PSMD4, COX6A1, BAG1

Study: PMID:20616000
